Organism: Homo sapiens
Source: Harmonizome dataset Carcinogenome Chemical Perturbation Carcinogenicity Signatures
Set type: small molecule perturbation
Association: gene-small molecule perturbation associations by differential expression of gene following small molecule perturbation
Measurement: gene expression by L1000 assay

Increased expression (97):
DDIT4 HSPA1A BAG3 MAMLD1 MAP7 PEX11A KDM5A DNAJB1 HSPA1B HERPUD1 VGLL4 HERC6 NUDT9 MTHFD2 MLLT11 AARS1 VAV3 HYOU1 ZNF589 HSPA1L HPRT1 TANC2 EIF4EBP1 CFAP44 ADRB2
MNAT1 OLR1 NUCB2 SRC DNAJB2 MAPKAPK2 ABHD4 NOSIP HSPB1 SLC35B1 IKZF1 MYC INPP4B SLC3A2 FZD2 TIAM1 HSPA6 CPEB3 EVL SFTPB GPATCH8 MINDY1 CEBPZ CINP KLHL12
DHX8 EDDM3B WDR33 TAS2R10 GNRH1 LILRA4 TTBK2 PRKCH SLC15A2 PCK2 PRR15L ZNF442 NOTCH1 PPM1A MTM1 RBBP5 TGFBI NLK VPS50 ZNF263 GRB10 TOP6BL TRIM58 AKAP17A OR1A1
ADAM10 CNNM3 USP53 SYTL2 PPM1H MAGEB4 TBC1D10C ALDH2 SRD5A3 ANKRD36C MAGEH1 SEL1L SCRN3 P2RY1 DYRK3 CXCL2 EGF MFSD6 MAGIX CCNO ALKBH1 NDUFAF7

Decreased expression (49):
- LDHD (lactate dehydrogenase D)
- HAT1 (histone acetyltransferase 1)
- CNDP2 (carnosine dipeptidase 2)
- MAPK13 (mitogen-activated protein kinase 13)
- PCNA (proliferating cell nuclear antigen)
- ZMIZ1 (zinc finger MIZ-type containing 1)
- IDH1 (isocitrate dehydrogenase (NADP(+)) 1)
- ZDHHC6 (zDHHC palmitoyltransferase 6)
- ELAC2 (elaC ribonuclease Z 2)
- DNM1L (dynamin 1L)
- VDAC1 (voltage dependent anion channel 1)
- FASTKD5 (FASTK mitochondrial RNA regulator 5)
- LRPAP1 (LDL receptor related protein associated protein 1)
- RPS4Y1 (ribosomal protein S4 Y-linked 1)
- PIK3R4 (phosphoinositide-3-kinase regulatory subunit 4)
- ETFB (electron transfer flavoprotein subunit beta)
- SDHB (succinate dehydrogenase complex iron sulfur subunit B)
- VAT1 (vesicle amine transport 1)
- CASP7 (caspase 7)
- PSMG1 (proteasome assembly chaperone 1)
- GLOD4 (glyoxalase domain containing 4)
- RPIA (ribose 5-phosphate isomerase A)
- DECR1 (2,4-dienoyl-CoA reductase 1)
- CCNB1 (cyclin B1)
- KREMEN2 (kringle containing transmembrane protein 2)
- CDC20 (cell division cycle 20)
- CD248 (CD248 molecule)
- EMILIN1 (elastin microfibril interfacer 1)
- FABP5 (fatty acid binding protein 5)
- PKIG (cAMP-dependent protein kinase inhibitor gamma)
- AGL (amylo-alpha-1,6-glucosidase and 4-alpha-glucanotransferase)
- CLEC11A (C-type lectin domain containing 11A)
- POLG2 (DNA polymerase gamma 2, accessory subunit)
- CCNB2 (cyclin B2)
- PCCB (propionyl-CoA carboxylase subunit beta)
- PGAM4 (phosphoglycerate mutase family member 4)
- CDCA3 (cell division cycle associated 3)
- DENND10 (DENN domain containing 10)
- PENK (proenkephalin)
- LRP3 (LDL receptor related protein 3)
- PLK1 (polo like kinase 1)
- TCEAL4 (transcription elongation factor A like 4)
- PSME1 (proteasome activator subunit 1)
- CIDEA (cell death inducing DFFA like effector a)
- CCNH (cyclin H)
- THAP11 (THAP domain containing 11)
- SMNDC1 (survival motor neuron domain containing 1)
- PLEKHJ1 (pleckstrin homology domain containing J1)
- PHOX2A (paired like homeobox 2A)

Set: CRCGN014_HEPG2_3H:K05
geldanamycin 10.0 um perturbation at 3 h in HEPG2 (Carcinogenome)
